Organism: Homo sapiens
Source: Enrichr library LINCS L1000 Chem Pert Consensus Sigs
Set type: genes differentially expressed after treatment with a drug or compound
Resource: https://maayanlab.cloud/sigcom-lincs/#/Download

Up-regulated or higher (246):
A2M, ABCG1, ACACA, ACSM3, AGK, ALDH1A1, ALDH1A2, ALDH3A1, ALDH9A1, ALOX5, ANKRD17, APOBEC3G, AQP3, ARHGAP29, ARL6IP5, ASPH, ASPM, ATP6V0E2, AUTS2, B2M, BBS1, BCHE, BET1, BPGM, C1QA,
CA12, CANT1, CAPNS1, CAPZB, CASD1, CASP8, CAV2, CCDC86, CCR7, CD14, CD151, CD200, CD34, CD84, CENPU, CHI3L1, CKB, CLCA2, CLU, CNOT4, CNPY3, COG5, COL1A2, COL4A5, COL4A6,
COLEC12, COMT, CST6, CTNND1, CTSZ, CUL4B, CX3CL1, CXCL13, DAPK1, DDX3Y, DEGS1, DHRS1, DIPK1A, DLD, DMAC2L, DNAJA3, DNM1L, DOCK4, DSC2, DSP, DYNLT1, EHBP1, EIF1AY, EMX2, ENG,
ETNK1, FAM3C, FBN2, FGB, FNDC3B, FOXC1, FRMD4B, FUCA1, FXYD5, GABRP, GALNT7, GANAB, GCLC, GIMAP5, GLIPR1, GNLY, GPR171, GPR37, GSTA4, HBB, HEATR1, HLA-DMA, HLA-DMB, HMG20B, HOPX,
HS3ST1, IFITM3, IGFBP2, IGFBP3, IGSF1, IKZF1, INSL4, ITGA6, KCNJ2, KDM5D, KIF14, KIF20A, KLHDC10, KLHL27, KLK2, KLK3, KLK5, KLK6, KRT14, KRT15, KRT17, KRT5, LAIR1, LAMA4, LAMB1,
LDOC1, LRBA, LRRC37A3, LRRN3, LTBP3, LTF, LYN, MAP7, MAPK1, MCOLN1, MED24, MEIS2, MET, MKNK1, MMP7, MYRF, NAT10, NDUFA3, NDUFA7, NEDD9, NES, NETO2, NFAT5, NME4, NPIPB3,
NT5DC2, NUP205, NVL, OGFOD3, ORC5, P4HB, PAPSS1, PDAP1, PDE4B, PDE4D, PDHX, PERP, PEX7, PHC3, PIK3R1, PLA2G7, PLAGL1, PLTP, PMM2, PMP22, POLR2I, POLR2J, POLR2L, PON3, PPARD,
PRAME, PRC1, PRF1, PRKCB, PRKCQ, PRPF19, PTGDS, QPCT, RARRES1, RNH1, RPS4Y1, RPS6KA3, RRM1, S100A8, S100A9, SCARA3, SCD5, SCEL, SCGB1A1, SCRG1, SDF4, SELENOP, SELL, SERPINA5, SERPINB3,
SERPINB9, SIRT3, SLAMF7, SLC7A11, SLPI, SND1, SPOCK2, SPRR1B, SRC, SRGN, STAP1, STK32B, STX12, SULT2B1, TACSTD2, TCF4, TCTA, TEX10, TFPI, TFPI2, TGFBR2, TGFBR3, TGM2, TLE4, TLK2,
TMEM45A, TNFSF4, TOP2A, TP63, TPD52, TPD52L1, TPM4, TRIP6, TRRAP, TSPAN13, U2AF2, UPK1B, USP18, USP9Y, VAMP3, VPS28, VSNL1, YME1L1, ZNF226, ZNF264, ZNF750

Down-regulated or lower (243):
LMO2, RAB6A, INSIG1, CLTB, OMD, PROM1, MXRA5, NPTX2, BIK, SYT1, HMGCS2, ANK2, FBP1, CLGN, CHFR, PLK2, PCSK1N, HEXB, CLC, LGALS4, SLC20A1, GALNT6, AKR1C3, MFAP4, CCNI,
RET, PRODH, ZBTB18, SULF1, IFRD2, CRISP3, DCN, FABP1, SERPINH1, ASCL1, RASL11B, SLC38A1, FBLN2, CEBPB, DDX3X, DNAJB1, RAP2A, REG1A, RUNX1, CEACAM6, FOLR1, TRIM8, ANXA5, PODXL, SPINT1,
TFF3, NUAK1, SFXN3, L1CAM, ZNF423, IGFBP5, SMAP1, CEACAM5, ANGPTL2, CXCL8, CDV3, ZFPM2, SPINK1, OAT, MT1H, HMOX1, CDKN1A, IFI27, CRISPLD2, MCUR1, LCP1, NINJ2, SEMA6A, FOSB, BAG3,
MS4A3, SLC5A6, EVI2A, TNNC1, RAI2, FGL2, NMNAT2, TOB2, FKBP1B, G0S2, FKBP9, PRPS2, PSCA, AOC1, SORL1, PANX1, THBS4, SLC1A4, PPP2R5E, DDIT3, RETN, GULP1, GREM1, VDR, CRABP1,
GAS6, ZRSR2, ISG15, MMP3, TRIM36, TNNT1, THBD, SGK1, IL32, KIF1A, PTK2, CALCA, MAP1LC3B, RAP1GAP2, GALC, CST1, VOPP1, CYP4B1, PRG2, TFF1, DPYSL2, ADIRF, CTSE, HEPH, RAB11FIP1,
PTGER4, DYRK3, MYH11, ID1, ANXA3, MGAM, CAST, PUDP, CILP, STC1, GCH1, ALDOB, KLF10, SCD, CYCS, CRK, DEFA4, ARMCX1, SLC30A1, MT1M, PLAC8, GALNT10, LSM5, MAB21L2, TOB1,
YTHDF1, ZBTB1, PLXNA1, MSLN, CPE, ECM2, EBP, IRS1, TSPAN8, SFRP4, NR4A2, MT1X, BASP1, PAK1, TCN1, NACC2, KCNK12, GREB1, XPNPEP2, COX7B, TNS3, HSPA6, SGCE, ZCCHC24, PLN,
TGFA, PLIN2, MPO, LGALS3, CPT1A, TXNDC9, AKR1C1, NGRN, MICAL2, MMP11, FUT8, PVALB, VAT1, AOX1, DPEP1, PHYH, CCNL1, OGN, LMCD1, RNASE3, LHFPL6, ACKR3, FZD10, ID3, TUBB2A,
TPBG, MKNK2, AGR2, MFAP5, MYL9, COMP, UCP2, MAFB, OLFM4, HSPA1A, IL1R1, HSPB8, NMRK1, COL10A1, MT1F, ASPN, IL6, FABP4, ATF3, S100P, DACT1, RGS16, KDM6A, LY96, PFKFB3,
PLBD1, EDNRA, LAMA2, INSR, HSPA8, EIF4EBP2, SMC1A, GPX2, SCGB2A1, MATN2, DHRS2, HSPH1, SEMA3C, GSTA1, SLC39A14, KLF4, PCOLCE2, SST

Gene set: Lomatin
